Transcriptonal Hearts Pressure Overload GSE101977 1
Mus musculus, Enrichr library RNAseq Automatic GEO Signatures Mouse

Study: GSE101977
Set type: genes differentially expressed between conditions of a GEO RNA-seq study

Up-regulated or higher (250):
A530016L24Rik, A930018M24Rik, Abca12, Abcd3, Ablim2, Acaa2, Acadm, Acadsb, Acadvl, Acot7, Acsm5, Adamts7, Adcy8, Adhfe1, Adi1, Adra1a, Agl, Aifm1, Akr1b10, Akr7a5, Aldh5a1, Aldh6a1, Aldob, Ank, Apbb1,
Apex2, Armc2, As3mt, Asb14, Asb15, Atp1a2, Bckdhb, Carnmt1, Cecr2, Celsr3, Cenpv, Cep68, Ces1d, Clasp2, Clcn1, Clcn3, Clpx, Cngb3, Cpeb3, Cpn2, Cpt2, Creg1, Crhr2, Cs, Ctnnal1,
Cyb5r2, D2hgdh, D3Ertd751e, Dbt, Decr1, Dglucy, Dhdh, Dhrs11, Dhrs4, Dip2c, Dnaaf3, Dusp23, Dut, Ech1, Echdc3, Echs1, Eci1, Efnb3, Egflam, Eif4a2, Emc9, Enpp2, Entpd5, Epm2a, Etfa,
Fah, Fdft1, Fign, Fitm1, Fkbp4, Fndc5, Fyco1, Gal3st3, Gcdh, Ghr, Gid4, Gm8652, Gpr22, Gpt2, Gramd1b, Grcc10, Gsta4, Gstk1, Gstm7, Gzmm, Hadh, Hadha, Hadhb, Hdac11, Hmgcs2,
Hnmt, Hook1, Hsd17b10, Ift81, Il15, Inmt, Isoc1, Isoc2a, Jph1, Kcnd3, Kcnj3, Kcnj5, Kcnv2, Klhdc1, Klhl24, Klhl33, Ky, Kyat1, Kyat3, L2hgdh, Ldhd, Letm2, Lgals4, Lifr, Lrrc14b,
Lrrc39, Lyrm9, Magi2, Maob, Map3k5, Mapk1ip1, Mccc2, Med12l, Mgme1, Mia2, Mif4gd, Mipep, Mitf, Mlycd, Mogat2, Mrpl14, Mtfr1, N4bp2, Nadk2, Nckap5, Ndufs1, Ndufs8, Ndufv1, Neo1, Nipsnap2,
Nqo2, Nr3c2, Nsmaf, Osbpl6, Osgep, Osgepl1, P2ry1, P3h4, Pank1, Paqr9, Pcca, Pcdhga2, Pcmtd2, Pcp4l1, Pde4d, Pdp2, Pfkfb1, Phf20l1, Phyh, Pitpnm3, Pkd2l2, Plekha5, Pln, Plxnb1, Plxnb3,
Pnck, Poln, Ppfibp2, Ppp1r9a, Prkce, Prlr, Prrg1, Prxl2a, Pxmp2, Pygo1, Rab3a, Rasgrf2, Rbfox1, Rcor3, Rgs7bp, Ric8b, Rilp, Rmnd5a, Rnf207, Rpl3l, Rsbn1l, Rtn2, Rxrg, Ryr2, Selenbp1,
Slc16a7, Slc20a2, Slc22a5, Slc25a20, Slc25a37, Slc25a42, Slc26a6, Slc27a1, Slc35g1, Slc36a2, Slc38a3, Slf1, Sned1, Sord, Sox6, Spata6l, Sqor, Stard10, Stat5a, Stat5b, Stc2, Strit1, Synj2, Tango2, Tars3,
Tbc1d10c, Tbc1d24, Tbc1d4, Tcea3, Tgfbr3l, Them6, Thrb, Tmem135, Tmem150c, Tmem170b, Tmem179, Tmem63b, Tmem65, Tmem70, Trabd2b, Trim7, Trmt2b, Trpm4, Ttll1, Ubr2, Vwa8, Whrn, Ybx2, Zc3h6, Zyg11b

Down-regulated or lower (250):
1500009L16Rik, 1700025G04Rik, Acta1, Actb, Actn4, Adamts2, Adamtsl5, Ankrd1, Ankrd23, Anp32b, Anxa1, Anxa2, Anxa3, Anxa5, Anxa7, Apobec3, App, Arf3, Arf6, Arhgdia, Arhgdib, Arhgef40, Arpc1b, Arpc3, Arpc4,
Astn2, Atp8b1, Axl, B4galnt1, Bak1, Bgn, Cald1, Capg, Carhsp1, Ccn2, Cd14, Cd300lb, Cd44, Cd63, Cdc6, Cdk6, Cep83, Cfl1, Ch25h, Chpf, Chpf2, Ckap4, Clic1, Clic5, Cmip,
Col15a1, Col1a1, Col1a2, Col3a1, Col4a1, Col4a2, Col5a1, Col5a2, Col8a1, Comtd1, Copg1, Coro1b, Crip1, Cspg4, Ctsz, Cttn, Cyb561, Cyb5r3, Dbn1, Dbnl, Dennd4a, Des, Eef1a1, Efhd2, Ehd4,
Elf4, Elovl1, Emp1, Enah, Endod1, Esyt1, Faap20, Fam111a, Fbln2, Fbn1, Fermt3, Fhl1, Flna, Flnc, Fn1, Fstl1, Ftl1, Fuca2, Fxyd5, Galns, Galnt16, Gas7, Gask1b, Gba1, Gdf6,
Gnai2, Gpsm2, Gpx1, Grb10, Grn, Gusb, Hcls1, Hectd2, Hip1, Hk1, Dap, Igfbp7, Il2rg, Inpp5d, Iqgap1, Itga5, Itga9, Jpt1, Kctd11, Kif5b, Layn, Leprot, Lgals1, Lman1l, Lmna,
Loxl1, Loxl2, Lpar1, Lsp1, Map1b, Medag, Meox1, Mfap5, Mical2, Mki67, Mrc2, Msn, Mvp, Mxra7, Myh7, Myh9, Myl6, Myo1c, Myo7a, Myo9b, Myof, Niban2, Nin, Nlrc3, Nmt2,
Nppa, Nppb, Nras, Olfml3, Ostf1, P4hb, Pabpc1, Pdlim1, Pdlim5, Pea15a, Pfkp, Pfn1, Plcg2, Plekho1, Plod3, Plp2, Postn, Ppfibp1, Ppia, Ppp1r18, Praf2, Prelid1, Prkg1, Prmt2, Prss57,
Cap1, Ptk2b, Ptma, Ptpn1, Ptprf, Qsox1, Rab4b, Rab5c, Rasa3, Rcn1, Rgs10, Rpl3, Rtn4, S100a10, S100a11, S100a6, Sdc3, Sema7a, Septin11, Septin2, Septin9, Shisa5, Slamf9, Slc25a24, Slc39a6,
Slc6a6, Sorbs2, Sorbs3, Sparc, Sptan1, Sptlc2, Stat3, Sting1, Sulf1, Synpo2l, Sypl2, Syt12, Tagln2, Taok3, Tbrg1, Tgfb2, Tgif1, Tln1, Tlr13, Tlr4, Tmem176b, Tmem43, Tmsb10, Tmsb4x, Tnfrsf12a,
Tpm3, Tpm4, Tram2, Trim46, Trim47, Tspan9, Tuba1a, Tuba1c, Tubb2a, Tubb5, Txndc5, Uchl1, Uck2, Uhrf1, Upp1, Vasn, Vat1, Vcan, Vim, Was, Wipf1, Xirp2, Xylt1, Ywhaq, Zyx
